Organism: Homo sapiens
Source: Enrichr library LINCS L1000 Chem Pert
Set type: genes differentially expressed after treatment with a drug or compound
Resource: https://clue.io/

Up-regulated or higher (20):
- ABCC6 (ATP binding cassette subfamily C member 6)
- ACAA2 (acetyl-CoA acyltransferase 2)
- AKAP13 (A-kinase anchoring protein 13)
- AOX1 (aldehyde oxidase 1)
- APEH (acylaminoacyl-peptide hydrolase)
- ATXN7L1 (ataxin 7 like 1)
- CASP10 (caspase 10)
- CD3E (CD3 epsilon subunit of T-cell receptor complex)
- CFLAR (CASP8 and FADD like apoptosis regulator)
- CHD7 (chromodomain helicase DNA binding protein 7)
- DNAI2 (dynein axonemal intermediate chain 2)
- EHMT1 (euchromatic histone lysine methyltransferase 1)
- GATA3 (GATA binding protein 3)
- IFNA2 (interferon alpha 2)
- MYLK (myosin light chain kinase)
- NCK2 (NCK adaptor protein 2)
- PHKG2 (phosphorylase kinase catalytic subunit gamma 2)
- PNLIPRP2 (pancreatic lipase related protein 2 (gene/pseudogene))
- TCEA2 (transcription elongation factor A2)
- UTP25 (UTP25 small subunit processome component)

Down-regulated or lower (9):
- PTPRF (protein tyrosine phosphatase receptor type F)
- FASTKD5 (FASTK mitochondrial RNA regulator 5)
- IPPK (inositol-pentakisphosphate 2-kinase)
- ADAM20 (ADAM metallopeptidase domain 20)
- HHLA1 (HHLA1 neighbor of OC90)
- AFF1 (ALF transcription elongation factor 1)
- CMPK1 (cytidine/uridine monophosphate kinase 1)
- BTF3P11 (basic transcription factor 3 pseudogene 11)
- DKK3 (dickkopf Wnt signaling pathway inhibitor 3)

Set: CPC005 MCF7 6H-sotalol hydrochloride-10.0
